AJUBA
Homo sapiens, CM4AI KOLF21J CRISPRi Gene Perturbation Atlas, Harmonizome

Up-regulated genes (246):
UGT1A1, GAL3ST2, ACD, TGFB1I1, ADAD2, FCRL3, FDFT1, EIF4E1B, SH3TC1, DSTYK, CHCHD3, KISS1, MPV17L, NWD2, OR52H1, SLC22A24, GLP2R, MMP13, ABCC12, PAGE1, PRSS27, FAM181B, NOTUM, FXYD5, PABIR1,
LRRC70, P2RX3, ANGPTL6, TIAL1, AKAIN1, KLHL31, RNF130, ZNF132, LILRB4, ZPLD1, ARR3, GIP, TYSND1, ABCC8, MGAM2, CYP21A2, CLEC4M, ADAMTSL5, XRN2, TUSC1, PEX12, TEX13C, TMEM196, SLC6A2, GLYAT,
TTC36, TMEM254, CETP, DLL4, LRIT3, ZFAND5, COMMD9, CCT2, RAB6C, ERMN, ADTRP, AGTR1, ALX4, AP3S1, EGR2, DNAJC22, SHOC2, AMER3, SLC28A3, IL1RAP, CFAP157, MYO1G, NDST4, OTOP2, ANKRD33,
PTCRA, HPR, PLVAP, CALHM6, BEND3, IQCJ, ITGAX, TMEM160, SLC6A4, TMEM183A, IRX4, LECT2, IFIH1, MON1A, C11orf96, TSSK1B, ADGRA2, SPRR2E, LIMD1, OCM, MEP1B, MFAP5, FOLR1, ANGPTL8, CFAP206,
G3BP2, H2BK1, ADAMTS10, NPFFR1, SPINT1, GJA10, BPIFC, OR52I2, SERPINI1, CIMIP6, SMARCA4, FHIP1A, FAM47E, IGDCC3, MUC20, ADGB, ARMCX3, CIDEA, ELAVL4, FAM216B, R3HDML, ATP6V0D2, SLC2A10, ASB11, TNFSF10,
LRRC66, CYP2A6, XKR3, IL7, MAGEB1, MRAS, LOC122526780, TCIRG1, GALNT15, BHLHE40, FER1L6, NLGN1, FSCN2, ALOX5AP, ODAPH, OR14A16, RP1, ABCC9, LEP, APOL5, CEACAM8, CRX, SPMIP11, KRT81, GALNT5,
GOLGA6C, DAO, BCL2L15, CORT, VAX2, NT5DC4, NYX, FAM228A, ITPRIP, NRAP, MYLK2, IL1R2, GABRA6, MAMLD1, FLG2, GJA4, TEX38, GSTT2, TSKS, FAM90A11, TCEA3, TRPC5OS, PRKG2, CYP27A1, CYP3A43,
DOK2, AQP7, YY1AP1, CSF1R, GPR119, GC, UBE2F, NPIPB9, MOV10L1, CEBPE, ALDH8A1, H1-6, FAM107A, G6PC2, NCF1, ABHD1, UCMA, GREP1, LOX, GPR50, TAS1R1, TMEM269, ESPNL, INO80, RTL9,
VTN, CTAGE9, TMEM270, SPINT4, NAA30, PER3, KCTD18, UGT2B15, PTPRO, CATSPERG, ANKH, SELPLG, SYNE3, NMUR2, TXNDC2, EBF3, SLC10A5, ANKRD30B, ATG10, ODAD2, DCAF6, FBXL8, GPR85, C1QTNF9, ITK,
CCDC83, IFT88, CFAP54, EDN3, CIMIP2A, H2AP, CCDC116, SPRR2F, CACNG1, NPR3, TMEM40, TBXA2R, IL36G, CXorf65, SLC35G5, SH3BGR, USF2, LEF1, PRSS21, CCNA1, SLC39A4
